Set: CPD002 PC3 24H-closantel-10.0
Species: Homo sapiens
Database: Enrichr library LINCS L1000 Chem Pert
Set type: genes differentially expressed after treatment with a drug or compound
Resource: https://clue.io/

Up-regulated or higher (52):
- ADH5 (alcohol dehydrogenase 5 (class III), chi polypeptide)
- ALDH1L1 (aldehyde dehydrogenase 1 family member L1)
- ALG12 (ALG12 alpha-1,6-mannosyltransferase)
- ANP32A (acidic nuclear phosphoprotein 32 family member A)
- ARHGEF18 (Rho/Rac guanine nucleotide exchange factor 18)
- ASCC3 (activating signal cointegrator 1 complex subunit 3)
- ASRGL1 (asparaginase and isoaspartyl peptidase 1)
- ASS1 (argininosuccinate synthase 1)
- ATF1 (activating transcription factor 1)
- BTF3P11 (basic transcription factor 3 pseudogene 11)
- C2CD5 (C2 calcium dependent domain containing 5)
- CBLL1 (Cbl proto-oncogene like 1)
- CCL2 (C-C motif chemokine ligand 2)
- CCL25 (C-C motif chemokine ligand 25)
- CDC14A (cell division cycle 14A)
- CDH3 (cadherin 3)
- CEP104 (centrosomal protein 104)
- CEP76 (centrosomal protein 76)
- CNTNAP2 (contactin associated protein 2)
- COPS8 (COP9 signalosome subunit 8)
- CPD (carboxypeptidase D)
- DCAF11 (DDB1 and CUL4 associated factor 11)
- DKFZP434A062 (uncharacterized LOC26102)
- DNAJC6 (DnaJ heat shock protein family (Hsp40) member C6)
- DRD2 (dopamine receptor D2)
- DYNC2LI1 (dynein cytoplasmic 2 light intermediate chain 1)
- FBXO9 (F-box protein 9)
- GRID2 (glutamate ionotropic receptor delta type subunit 2)
- H2BC8 (H2B clustered histone 8)
- HAVCR1 (hepatitis A virus cellular receptor 1)
- HSD17B11 (hydroxysteroid 17-beta dehydrogenase 11)
- IGHM (immunoglobulin heavy constant mu)
- INO80B (INO80 complex subunit B)
- JPT2 (Jupiter microtubule associated homolog 2)
- JUN (Jun proto-oncogene, AP-1 transcription factor subunit)
- LHFPL6 (LHFPL tetraspan subfamily member 6)
- LMO4 (LIM domain only 4)
- LSM14A (LSM14A mRNA processing body assembly factor)
- MAIP1 (matrix AAA peptidase interacting protein 1)
- MARS1 (methionyl-tRNA synthetase 1)
- MSX1 (msh homeobox 1)
- NVL (nuclear VCP like)
- OR2B2 (olfactory receptor family 2 subfamily B member 2)
- PAX4 (paired box 4)
- PIN1P1 (peptidylprolyl cis/trans isomerase, NIMA-interacting 1 pseudogene 1)
- PLCE1 (phospholipase C epsilon 1)
- PTGDR (prostaglandin D2 receptor)
- PWP1 (PWP1 homolog, endonuclein)
- RAD50 (RAD50 double strand break repair protein)
- SNCA (synuclein alpha)
- SRCAP (Snf2 related CREBBP activator protein)
- ZNRF4 (zinc and ring finger 4)

Down-regulated or lower (26):
PGRMC1, RAB11B, COL8A1, ABCF3, MELK, ABHD5, CD81, ADRB3, ACO2, RETREG2, PRKACA, FXYD7, ANKRD12, CNOT4, ACTR5, DHX29, ARPP19, NOP14-AS1, BAHD1, GMNN, IGFBP1, KLC2, HADHA, DDX5, RAI14,
CASP10
